BRD-A10523515_GSK-429286A_A549_24_h_0.04_um
Homo sapiens, Harmonizome dataset LINCS L1000 CMAP Signatures of Differentially Expressed Genes for Small Molecules

Set type: small molecule perturbation
Association: gene-small molecule associations by differential expression of gene following small molecule perturbation
Measurement: gene expression by L1000 assay

Increased expression (5):
- FIS1 (fission, mitochondrial 1)
- S100A8 (S100 calcium binding protein A8)
- RARRES1 (retinoic acid receptor responder 1)
- PRKCH (protein kinase C eta)
- S100A9 (S100 calcium binding protein A9)

Decreased expression (2):
1060P11.3, DKK1
